# BRD-K43798660

Organism: Homo sapiens
Source: Harmonizome dataset LINCS L1000 CMAP Chemical Perturbation Consensus Signatures
Set type: small molecule perturbation
Association: gene-small molecule associations by differential expression of gene following small molecule perturbation
Measurement: gene expression by L1000 assay

Increased expression (246):
RPS15A, RPS14, HNF4A, ADA, RPS3A, CYTH3, TRIM17, SASH3, ATP5F1D, RPS15, CCDC85B, PDXK, LSM4, GRAP2, POFUT1, BAAT, MLXIPL, GPR35, ATP1B1, PCDHGA10, RPS21, ANP32B, SLC27A5, RABL6, PSMB2,
ASIC4, SPEF1, CR1, SMARCE1, NUBP2, RPS13, RAB23, DAPK2, G0S2, AKR1C2, MMP12, GJA8, F11, HR, PEAK1, ATP5F1E, A4GALT, TIPRL, PAFAH1B2, SH2D1A, TACO1, TRIM25, FBXL2, CCL21, APOA4,
SEC23A, MSC, FAM153A, EIF2B2, RARRES2, F2, MRPL12, KCNJ8, LST1, RAD23A, ARL4A, NFKBIL1, SAC3D1, PPARA, ST20, HSD11B1, THAP3, SULF1, EDNRA, MTCH2, EMILIN1, YIF1A, CCL19, TEX30, CYP2A13,
COL1A2, MRPS7, RAB8B, GALE, OSGIN1, ADGRE2, SNAI2, MGAT3, RAB3IL1, MRPL58, PRRX1, COL3A1, MUC4, PAM16, RHBG, C7, S1PR4, H1-6, RPS6KB2, CDKN3, GPR162, LSM12, LLGL2, CCN4, MRPL46,
ASGR1, PRMT2IP, URM1, MUC13, MORN1, MDFI, POLD2, BOLA1, LTA, PSD4, HTR2B, PTGES2, B4GALT2, CXCL3, KCNQ1DN, STK11, PLCB2, POGLUT2, HOXC8, GUCY1B1, ATP8B2, AOPEP, PCP4, DES, EXD3,
TOMM40, TWF2, CDK9, NSMF, UBASH3A, LIMD2, CDH22, RHOB, PAGE4, SUCLG1, UFSP2, CTDSP2, RGS14, TM4SF20, PDE6G, CAMKK2, SERPINA10, RAPGEF1, AQP9, CD1D, CCL16, COL1A1, VTN, RWDD1, RSRC1,
HTR6, ZNF576, TMEM106B, GPSM2, CPN2, PDE9A, SPP1, EGFL7, PCDHB11, SNRPF, F7, SLC25A30, SEMA6C, SUGCT, ANAPC15, ZBTB7B, CLDN15, FGF7, FSTL3, PITPNM1, NR0B2, TNF, HOXD10, CRYBB2, LRRC61,
MRGBP, FPGS, KCNIP2, NOS1, BATF3, APOA1, PROS1, KRR1, APOC3, WFDC8, SPEG, KIF1C, POU3F4, ITPA, TM2D1, CLDN5, AKAP4, TIMM10, SLC22A7, RBM7, RNF141, MAPKBP1, AGAP2, PCDHB13, RAB31,
F5, GNAO1, STAMBP, OBP2A, WASL, PALLD, TMSB4Y, ADAMTS2, TUBA4B, FAU, SPINK2, RFXAP, HTRA2, RNF126P1, APOBEC3F, TAF1, HOXD9, MRAS, MAGOH, AKR1C1, SZRD1, SSX3, INO80B, PUS3, FCER2,
FMNL1, ESF1, PCDHB6, UTP11, CYP2D7, CRADD, GCNT4, PPCDC, PADI1, LUM, COL18A1, CENPB, TIMM9, PTMS, H6PD, RNF19A, ZNF646, GUCA1B, BCL2L1, PLEKHF1, SLC4A2

Decreased expression (282):
EPRS1, ZNF682, KLF8, PDIA6, ARHGEF26, ASTN1, MYO9A, PSME3IP1, PABPC3, BTBD18, TRIM36, FAM174B, LPAR3, ZNF695, DCLK2, PIP, LGMN, PCDHB1, ADGRA3, KIAA1549L, TLR3, CER1, CDH1, TMEM97, GNRH1,
HLA-DQA1, NUDT13, YTHDC2, TOX, MGST2, OR2B2, ADAT1, TMBIM6, FIG4, GRK4, RUNX1T1, SLC16A6, MSRA, RNASET2, MYH15, GPR75, KIF16B, SEC63, ELAPOR1, ARHGAP32, CA5B, SCTR, SEMA3E, HNRNPU, LRRC8E,
CYB5R2, DHTKD1, AP3B2, SLC29A3, CPEB3, DDX5, ADAMTS20, FRYL, TADA2A, TAS2R16, PPBPP2, YWHAB, TBC1D30, LRRC8B, LIMCH1, MAGIX, SUOX, KIF11, GNAT3, CYFIP1, PRSS16, IQGAP1, LRP2, PDE12, LRAT,
MDN1, SCAMP3, PCNX2, RPL6, USP9X, SLC16A2, CFAP44, EZR, OR12D3, ADGRV1, ZRSR2, XPO1, ALDH5A1, CIT, UNC13B, OVGP1, GPATCH2, BCL2L13, GABRG3, KCNMB3, SIGLEC1, CA1, CDK2, BTAF1, CRYBG1,
KIAA0408, ZNF573, CPM, ZNF510, TPK1, DPP8, RET, GPM6B, ZBTB10, UBR7, SMPDL3B, ALDH3B2, H3-3B, SCN11A, AZGP1P1, FAM234B, RPA4, LHCGR, PRKX, TTC21B, ELOVL5, PMEL, TOMM70, CNGA3, ZBTB24,
JAKMIP2, CCDC82, ACOX3, IFNA5, SNX29, HMBOX1, SNHG3, GLRA3, SETD4, PKD1P1, OR2B6, NAA16, ZNF674, FCGR1A, MBTPS1, CHEK2, PHLPP2, DHRS2, SSR2, CRELD2, PADI2, BPESC1, UBA5, CELSR1, SPICE1,
SLC35A2, CREB3L2, TSPYL1, FAM135A, CADM3-AS1, AFAP1, CAPN3, PABPC1, SEMA6D, PIGG, RARS2, PPFIBP2, ASB4, TRPV1, HNRNPA3P1, BRCA2, SLC15A3, TOMM20, PAFAH2, CCNJ, ZNF440, KRTAP4-7, TNFRSF11A, MS4A3, ATM,
SLC9A7, ZCCHC2, NAP1L2, UBR2, NEDD4L, SMIM14, ADORA3, MTM1, SERPINI1, KIF13A, ELANE, SEC14L1P1, MSH6, ZNF10, MAN2B2, VCL, NUCB2, TTN, CLN3, GDAP1, ACSBG1, ZNF204P, ACSF2, GALC, RHD,
SLC22A4, KPNA6, USP53, NFX1, DCLRE1C, LRIG1, BTNL2, NAIP, KDM4D, HSP90AB1, IDI2-AS1, TRIM24, FTO, KRTAP9-9, TOB1, VAMP8, CRKL, CST5, MTHFD2, MON1B, AACS, DDX17, KL, TMEM109, CEP55,
TAS2R8, RAPGEF2, SLC2A11, SH3BGRL, CLCA3P, MBD1, HSD17B4, M6PR, FRMD4A, HNRNPA2B1, TTC28, SLC22A2, RAB5B, DST, DAB2, HLA-C, SCAF4, TMEM131, NONO, DIAPH3, PARP8, MCCC2, NARS1, SAYSD1, HNRNPA1,
RAB11A, CTAGE1, LIN28A, MTUS2, DCT, PABPC4, OR2F2, CD72, NKTR, DPYSL2, HEXA-AS1, KCNK3, CHML, LONP2, ZFP2, ITPR2, DNASE2B, CMA1, ADCY10, VPS35, CFAP46, RBM39, GABRA4, DDAH1, ZNF141,
TYRP1, SEC31A, AZU1, ADAR, CCDC28A, MAN2A1, TSPYL4
